Ramipril-1500 mg/kg in CMC-Rat-Kidney-3d
Rattus norvegicus, Enrichr library DrugMatrix

Set type: genes differentially expressed in rat or human cells and tissues after a compound
Resource: https://ntp.niehs.nih.gov/drugmatrix/

Up-regulated or higher (191):
Abcb6 Acadvl Acsl4 Acy1 Adamts1 Adora3 Agxt2 Akr7a3 Amfr Ammecr1l Anpep Ap2m1 Arhgap21 Atf3 Atp1b1 Atp5mc2 Banf1 Bcr Bsnd Btbd2 Btg2 C5h1orf210 Calm3 Cdhr5 Cebpd
Chd4 Clcnka Cldn3 Clk4 Col18a1 Cops4 Cops9 Cpeb4 Ctsl Cx3cl1 Cxcl10 Dab2ip Dapk1 Ddi2 Depp1 Diaph1 Dlc1 Dnpep Dusp5 Dusp8 Eif5 Eln Emc10 Entpd4 Epb41l5
Ephx2 Eps8 Etf1 F3 Fasn Fbxw5 Fgf9 Flna Furin Gadd45a Gbe1 Gda Glod5 Gpx3 Gsta2 Gstm1 Gstp1 Gstt3 H1f0 Haao Hand1 Herpud1 Hip1 HIST1H4B Hmga2
Hnrnpm Hopx Hpn Hrg Hspa8 Hypk Ier2 Ifrd1 Igfbp2 Igfbp5 Inhbe Isyna1 Itpa Jun Kcna2 Khk Klf6 Klf9 Klk1b3 Kmt2b Laptm4b LOC100125365 LOC682217 LOC685548 Map4k3
Mbd3 Med1 Med25 Mif Mrps33 Mrps5 Myh11 Nat8f3 Naxd Ndel1 Nlgn2 Nptxr Odc1 Osgin1 Otud4 Pan3 Papss1 Pcbp4 Pecr Per1 Pitpnb Pnpla2 Pnrc1 Popdc2 Ptp4a3
Pts Pttg1ip Pxmp4 Pyroxd2 Rab11fip5 Rab17 Rbpms Rbpms2 Reck Ren RGD1564906 Rgs2 Rin2 Ripk4 Rnf10 Rnpep Rpl12 RT1-Da S100a16 S100a4 Sars1 Sert1 Sertad1 Sfrp2 Sft2d2
Slc17a5 Slc22a12 Slc22a18 Slc25a25 Slc2a5 Slc6a18 Smad5 Son Sparc Sparcl1 Stat3 Stt3b Dst Tacr1 Tagln2 Tarbp2 Tcp1 Tgoln2 Thada Tln1 Tmed7 Tmem252 Tmem51 Tnc Tnfrsf12a
Tns1 Tsku Txnip Uba2 Ube2b Ubl3 Ucp1 Usp2 Vim Vps51 Wbp1l Wbp2 Zeb1 Zfp36 Zfp36l1 Zfp36l2

Down-regulated or lower (409):
Aadat, Abhd14b, Acadm, Acat1, Acox1, Acsm2, Acss2, Actr10, Adi1, Auh, Agtrap, Ahcy, Aifm1, Ak3, Ak4, Akr1a1, Aldh6a1, Anapc5, Anp32a, Anp32e, Anxa5, Apcs, Apoe, Apoo, Arf4,
Arid2, Arl6, Arpc1a, Aspa, Atp5f1a, Atp5f1c, Atp5f1d, Atp5mc1, Atp5mc3, Atp5mf, Atp5pb, Atp5po, Atp6v0e2, Atp6v1a, Atp6v1f, Babam2, Bcap31, Bckdhb, Bckdk, Bdh2, Bkgd, Bola3, Bri3, Bsg, Btf3,
C10h5orf15, C1qbp, Ca2, Calb1, Calm2, Calml4, Canx, Cbr4, Ccdc47, Ccni, Ccz1, Cd63, Cdc42, Cdo1, Cela1, Ces1c, Cfl1, Chchd3, Chmp5, Chpt1, Churc1, Clp1, Clpx, Clta, Cltc,
Cltrn, Cmbl, Cmpk1, Comt, Cox17, Cox5a, Cox7a2l, Cox7b, Cpq, Crtap, Cryab, Crym, Cryz, Cs, Cstb, Ctbp1, Cth, Cxcl12, Cxxc5, Cyb5a, Cyb5b, Cycs, Cyp2e1, Dao, Dcxr,
Ddc, Ddx27, Defb1, Degs1, Dek, Dgkg, Dhtkd1, Dio1, Dlat, Dmgdh, Dnaja2, Dpp4, Dpp7, Dstn, Dusp7, Dynll1, Echs1, Eci3, Eef1b2, Egf, Ehd1, Ei24, Eif2s2, Epcam, Ephx1,
Esd, Ethe1, Etnk1, Fads1, Fbln5, Fbp1, Fbxl5, Fh, Fmc1, Fmo1, Fmo3, Fn3k, Fth1, Fuca1, Fxyd2, G0s2, G6pc1, Gabarap, Galnt11, Gatm, Gclc, Gclm, Gdi2, Gfm1, Glb1,
Glul, Grhpr, Gspt1, Gss, Gsta3, Gtf2h5, Hadh, Hao2, Hexa, Hibadh, Hnmt, Hnrnpf, Hoga1, Hprt1, Hsbp1, Hsd11b2, Hspa5, Hspe1, Idh3g, Immt, Isoc2b, Itgb1, Ivns1abp, Kdelr1, Kiaa1191,
Pnp, Krt7, Lactb2, Lamp1, Lamp2, Lamtor2, Ldha, Ldhal1, Ldhb, LOC103690178, LOC494529, LOC690109, Lrp2, Lrpap1, Lyz2, Maf, Maf1, Manf, Mcee, Mdh2, Micos10, Mpc1, Mpst, Mrpl11, Mrpl15,
Mrpl18, Mrpl27, Mrpl32, Mrpl41, Mrpl53, Mrps16, Mrps23, Mrps35, Msmo1, Msrb1, Mtch2, Ncbp1, Ndfip1, Ndrg1, Ndufa3, Ndufa5, Ndufb10, Ndufb11, Ndufb5, Ndufb7, Ndufb8, Ndufs7, Ndufv2, Neurl2, Ninj1,
Nit2, Nlrp6, Nme2, Nme3, Nnt, Nrep, Nudt4, Nus1, Ostf1, P4hb, Pabir1, Pacc1, Pah, Park7, Pcbp1, Pcca, Pccb, Pck1, Pdcd6, Pdcd6ip, Pdia3, Perp, Pfdn5, Pgam1, Pgk1,
Pgrmc1, Phpt1, Pi4ka, Plac8, Plau, Plekhb2, Plpbp, Pnrc2, Pole4, Ppfibp1, Ppm1b, Ppp1cb, Ppp1cc, Ppp2ca, Ppp2cb, Ppp2r1b, Ppp3ca, Pqbp1, Prdx1, Prdx2, Prph, Prxl2b, Psat1, Psma1, Psma2,
Psma5, Psmc1, Psmd6, Psph, Ptcd3, Ptgds, Ptger3, Ptgr2, PTHR1, Puf60, Rab11a, Rab5if, Rack1, Ranbp1, Rb1, Rbm39, Rbp1, Rfk, RGD1561181, RGD1565157, RGD1565889, Rhoa, Rida, Rmnd5a, Rnasek,
Rnaset2, Rnf130, Rnf5, Rpl10, Rpl10a, Rpl23, Rpl29, Rpl32, Rpl39, Rpl6, Rps10, Rps11, Rps15, Rps17, Rps19, Rps20, Rps3a, Rps6, Rps8, Sccpdh, Scoc, Sdcbp, Sdhb, Sdhd, Sec11a,
Selenof, Selenop, Sephs1, Sephs2, Serf2, Serp1, Sgta, Slc16a1, Slc22a1, Slc22a5, Slc25a3, Slc25a4, Slc27a2, Slc37a4, Slc3a1, Slc4a4, Slc7a7, Slco1a1, Smim14, Smpd1, Snrnp27, Snrpb, Snrpel1, Snw1, Snx3,
Snx6, Sod1, Sod2, Sostdc1, Spp1, Spp2, Srsf5, Stard7, Stmn1, Stmp1, Stx7, Sub1, Suclg1, Swi5, Sypl1, Taldo1, Tardbp, Tbca, Tceal9, Tff3, Thap4, Timm10, Timm13, Timm21, Timm23,
Tm9sf2, Tmbim6, Tmed2, Tmem14c, Tmem183a, Tmem9b, Tmlhe, Tomm22, Tpcn1, Tpm4, Tprkb, Tpt1, Trir, Tspan3, Tst, Tubb5, Txndc15, Uap1l1, Ubqln1, Ufsp2, Ugp2, Umod, Upb1, Uqcrc2, Uqcrh,
Uso1, Vdac2, Vdac3, Vkorc1, Vps29, Wls, Wsb2, Ybx1, Ywhah
